Organism: Homo sapiens
Source: Enrichr library L1000 Kinase and GPCR Perturbations
Set type: genes differentially expressed after knockdown, knockout, mutation or overexpression of the named gene
Resource: https://clue.io/

Up-regulated or higher (300):
ABCC9, ABCD4, ABL2, ACOXL, ADAMTS7, ADGRB3, ADPRH, AKIRIN2-AS1, ALK, ALOXE3, AP4E1, AP4S1, APOL5, ARID1A, ARSB, ATP10B, ATXN3, B3GALT1, BIN3-IT1, BMP10, BMP15, BRF1, BRWD1, BTN2A1, BTN2A2,
BTN2A3P, BTRC, CACNA1B, CACNA1F, CATR1, CBLB, CBLL1, CCDC40, CCDC82, CCT8L2, CDC42EP2, CDH20, CDKN2A-AS1, CDON, CDYL, CGGBP1, CHAT, CHD4, CHRNA4, CHRNB3, CHRNB4, CHST10, CHST5, CIITA, CLDN14,
CNOT4, CPLANE2, CRX, CTSL, CYTH3, DBT, DCAF4, DDX19A, DDX28, DNAH17, DNAJA4, DOCK5, DOCK6, DRD3, DSTYK, EBLN2, EDA, EDC4, EEA1, EFNA2, ELK4, ERICH1, ETV3, EXTL3, F2RL2,
F2RL3, FAM20B, FAT1, FBXO4, FBXW10B, FKBP15, FKRP, FOXL2, GABPB1, GARNL3, GAS8-AS1, GJC1, GOLGA8G, GPN2, GPR135, GPR176, GPR25, GPR32, GPR63, GREB1, GRIK3, GRM7, GSTT4, GUCY1A2, GUCY2F,
HAND2, HCRT, HCRTR1, HERC2P3, HIPK3, HLA-DMA, HLA-DOA, HOXB8, HR44, HRH4, HS3ST3B1, HSD17B1, HTT, IFNA2, IFNA5, IFNA8, IL12A, IL2, IL22, IL4, INSL6, IQSEC3, ISG20L2, IST1, JAK3,
JPH2, KCNJ10, KLHL18, KNL1, KRT19P2, KRT33B, KRT37, KRTAP4-7, KSR1, KTN1, LAMTOR2, LARGE1, LCAT, LGI2, LINC00474, LOC100130354, LOC100287387, LOC220077, LOC729799, LRRC3, LUZP4, LZTS1, MAGEC3, MAP3K11, MARK3,
MAST2, MATN1, MAU2, MINDY2, MKLN1, MMP26, MOGAT2, MROH9, MTAP, MTMR10, MYC, MYCNOS, MYEF2, MYO7B, N4BP1, NCAM1, NCKIPSD, NFRKB, NIPSNAP3B, NOC4L, NOS1AP, NPBWR2, NRP2, NSD3, NTN3,
NTRK1, OPRD1, OR11A1, OR1E1, OR2J2, OR2J3, OR7A10, OTUD4, P2RX6, P2RY4, PACC1, PAPOLB, PAWR, PAX3, PAX4, PCDHB1, PCDHB6, PCDHGA11, PCDHGA9, PDC, PDGFB, PDPR, PFN1, PHLPP2, PIN4,
PKDREJ, PML, POMT2, POU2F3, PPP4R4, PRDM10, PRKAG2, PSKH1, PTH, PTPN21, PURG, PVT1, PYGO1, QSER1, RAB9BP1, RARB, RASGRF1, RASSF8, RAVER2, RBM26, RBM6, RFPL1, RGS6, RHOBTB2, RLBP1,
RNF17, RNF185, RPS6KA6, RPS6KB1, RUNX1, SACK1E, SBF1, SEMA4F, SHH, SIGLEC8, SIX5, SKIL, SLC2A4, SLC38A7, SLC6A2, SLC6A7, SLC7A4, SMG7-AS1, SNTB2, SOX14, SP3P, SP4, SPMAP2, SPRY4, SRRT,
ST3GAL2, ST8SIA2, STEEP1, STX6, SYCE1L, SYNGR4, TAS2R13, TIPARP, TLL1, TLL2, TMEM115, TMOD2, TNFSF11, TNIP2, TRBC2, TREX2, TRHR, TRIM26, TRIM46, TRIP11, TRMT44, TRMT61A, TRPM1, TSKS, UBE3A,
URB1, VPS13D, VPS53, WNT3, WNT6, ZBTB3, ZBTB40, ZMYM5, ZNF154, ZNF205-AS1, ZNF214, ZNF225, ZNF235, ZNF254, ZNF280A, ZNF41, ZNF460, ZNF549, ZNF614, ZNF701, ZNF710, ZNF778, ZNF79, ZPR1P1, ZZEF1

Down-regulated or lower (300):
ABCA7, ABCB11, ACSM1, ACSM3, ACTG1, ACTL7B, ADAM3A, ADARB2, ADGB, ADGRE3, ADH6, ADRA2B, AGFG2, AKAP4, ALDH1L1, AMACR, ANKMY1, ANKS1B, ANXA7, APBB1, ARHGAP1, ARHGAP33, ARMCX4, ATP2B3, ATP5F1B,
AZGP1P1, BCO1, BRD7P3, BUB1, C22orf46P, CABP2, CBX5, CBX8, CCHCR1, CCNB2, CDADC1, CDC23, CDC25C, CDC7, CDX4, CEACAM4, CEMP1, CENPO, CEP152, CFL1, CHRD, CHRNA10, CLASP2, CLCN1, CLTA,
CNN2, CNTRL, CPLX2, CRACDL, CRYGC, CRYGD, CT62, CYP2A7P1, DCLK2, DDO, DGCR5, DHPS, DHRS7B, DLGAP1, DLGAP2, DNA2, DPYSL2, DSCC1, EBNA1BP2, ECH1, EEF1A1, EEF1G, EFCAB11, EFCAB6, EFR3B,
EGFL7, EPB41L1, EXOSC7, F11, FAM149B1, FASLG, FBXO40, FGF22, FNDC8, FOXD2, FOXL1, FOXP3, FSHB, G6PD, GAMT, GCDH, GJA1, GJA8, GLUD2, GMPR2, GNL3LP1, GOSR1, GPR45, GRIN2C, H2AP,
H3-4, H3C3, HAP1, HAUS5, HDAC6, HEXA-AS1, HJURP, HLCS, HMMR, HOXB3, HTR4, IBA57, ID2B, IFNA6, IKZF4, KCNA10, KCNA2, KCNA4, KCNC4, KCNQ2, KDM4C, KIF11, KIF20B, KIF24, KIF2C,
KIF4A, KLF17P1, KLHL22, KLHL3, KRT24, KRT8, LDB3, LENEP, LIN7B, LOC100130331, LOC100130741, LOC100287483, LOC100294145, LOC730227, LOC79999, LRRC75B, LY6G5C, LY6G6E, LYZL6, MACROH2A2, MADD, MAGEB4, MAP6D1, MASP1, MATCAP2,
MELK, MGAT4C, MIA2, MICU1, MKRN3, MKRN7P, MMP25, MPI, MPPE1, MRPL33, MRPS18C, MTOR, MXD3, MYBPC3, MYL3, MYL6, MYOZ1, NCAPH, NCR2, NDC80, NDUFA2, NDUFA7, NECTIN1, NHERF2, NIN,
NIPSNAP1, NKIRAS2, NKX6-1, NOL6, NPHP1, NT5M, NUDT18, NUP188, OR1F2P, OR3A2, OR52A1, OTUD7B, PADI1, PAIP2B, PAOX, PCMT1, PDE6D, PEX7, PHF7, PIGO, PIK3C3, PIN1, PIWIL1, PIWIL2, PLA2G2E,
PLAAT2, PLCH1, PLK4, POLDIP2, POM121L9P, PPIA, PRKAA2, PRKACG, PRKN, PRODH2, PRORP, PSME1, PSMG2, PUF60, RAB3IL1, RAD51, RASGRP2, RBP3, RDH8, RFPL3, RGR, RGS14, RNF32, RNLS, RNMT,
ROM1, RPL13A, RPL21, RPL27, RPL3, RPL30, RPL7A, RPL9, RPLP1, RPS10, RPS12, RPS13, RPS14, RPS15A, RPS24, RPS27, RPS29, RPS4X, RPSA, RSU1, S100A5, SCN2B, SCN5A, SCNN1D, SGSM3,
SHANK2, SLC4A1AP, SLC6A12, SLC7A5, SPAG5, SPAG7, SPAG8, SPATA31C2, SPR, SPTBN4, STUB1, SULT4A1, TADA3, TAS2R7, TBX10, TBX6, TCAP, TLE6, TLX1, TMEM11, TMEM151B, TMEM209, TMEM212, TMEM254, TNK1,
TNS2, TP53TG5, TPT1, TRAV8-3, TRIM48, TUB, TUBA3C, UBE2C, UBE2D2, UBE3C, UBOX5, UCP3, USP14, USP22, VPS28, WDR62, WNT8B, ZBTB7C, ZFR2, ZFTRAF1, ZIC4, ZNF16, ZNF221, ZNF639, ZNF76

Gene list: ESRRA knockdown 96h A549
